BRD-A07765530_(+/-)-epinephrine_A549_6.0_h_10.0_um
Homo sapiens, Harmonizome dataset LINCS L1000 CMAP Signatures of Differentially Expressed Genes for Small Molecules

Set type: small molecule perturbation
Association: gene-small molecule associations by differential expression of gene following small molecule perturbation
Measurement: gene expression by L1000 assay

Increased expression (91):
1060P11.3, APBB2, APOB, AREG, ARHGDIB, BEX1, BHMT2, C3, CARMIL1, CAV1, CD24, CD36, CDH1, CDH3, CEP15, CP, CPM, CRYAB, CRYBG1, CSTA, DDIT4, DDX3Y, DEPP1, DSP, ELOVL5,
EMP1, F3, FAM107A, FGG, FKBP5, GABRP, GADD45B, GATA3, GPX1, GPX3, KRT14, KRT15, KRT17, KRT19, KRT5, KRT6A, KRT6B, LAPTM5, LOX, LPL, MAPT, MSMB, MT1E, MT1H, MT1M,
MXRA5, MYO1B, NAV2, NEBL, NFKBIA, NGRN, NOL3, ORM1, PDK4, PDLIM1, PLIN2, RAB25, RGS1, RGS2, S100A14, S100A2, SCD, SCRG1, SEC14L1, SERPINA3, SERPINB5, SERPINE1, SERPINF1, SFN, SLC39A6,
SYBU, TACSTD2, TERT, TF, TFAP2B, THBS4, TIMP3, TMSB15A, TRIM2, TSC22D3, VAMP8, VCAN, ZBTB16, ZFP36, ZFP36L2, ZW10

Decreased expression (78):
HERPUD1 DAB2 HBB ID2 GNLY IER3 FLRT2 DHRS2 TGFBI IGFBP3 SLC27A2 CLIP2 GUSBP3 IGHD STK32B GPI LXN RAP1GAP LYPD1 ATF5 MICAL2 OLFM4 LEF1 CXCL12 PSPH
SMAD3 CLU ADD3 IGKV1-5 RFC2 MPO TSC22D1 IGHM QPCT IGL WT1 IGLJ3 CCL2 TMEM147 ELP1 PDGFD CAPNS1 CTTN S100A12 CD55 PLAGL1 TNNT1 GATA6 NKG7 BANK1
FOSL1 G3BP1 GZMA PRKACB RASA4 HLA-DQA1 SLC7A11 MLLT11 PRF1 TMEM158 CRISP3 JCHAIN CCL5 AUTS2 DLX2 PTCH1 IGKV4-1 TBX3 FIS1 LCN2 MAP7 MAGEA1 TBCB PLK2 MCOLN1
PON2 WNT5A SORL1
